Organism: Homo sapiens
Source: Enrichr library LINCS L1000 Chem Pert
Set type: genes differentially expressed after treatment with a drug or compound
Resource: https://clue.io/

Up-regulated or higher (65):
ACSBG1, ADCY2, ADRA1A, AHNAK, AKR1B1, APOC4, AQP1, ARHGAP35, ARRB2, ASGR2, ASIC2, ASXL2, ATP11A, ATXN10, BBS4, BCLAF1, BCR, BNC2, BRCA2, C5, CACNG4, CACNG5, CARMIL1, CCND3, CD86,
CD8A, CDHR1, CEP76, CHD1L, CHD8, CHMP1B, CLDN7, CNPPD1, CNPY2, CRKL, CROCC, CST8, DGKG, DKK3, DNAI2, DPYSL3, EIF4E2, ERVMER34-1, FAM13A, FNBP1, FOXF1, HCG4, HDAC6, HEBP1, HNF4G,
HOXA11, HTT, JPT2, KIF5C, NUSAP1, PAPPA2, PRPF4, PTK2B, SH3BP5, SLC5A6, SMNDC1, SYNGR3, SZRD1, URI1, UTP14A

Down-regulated or lower (60):
AAK1 ACRV1 ADAM20 ADGRE5 AFF1 AMOT AOAH APLNR APOA1 ARHGAP12 ATP6V0A2 C6orf62 CALCRL CD68 CDC14A CDC6 CHERP CNOT6 CPNE6 CRIPT DDX19A DMPK DNAJC6 DNTTIP2 DTNA
EAF2 EIF3H EPB41L1 FEZ2 HAVCR1 HTR3A HUNK HUS1 HYOU1 IGFBP1 IGFBP2 ITGB3 KCNK5 LAMC3 NPHS1 NPHS2 NPM1 NR2F6 PDIA6 PHYHIP PMP22 PNLIPRP2 PPIG PRR16 PTGDR
PTMA RPA1 SPINK2 ST3GAL6 STX1A TBXA2R XK ZSCAN18 ZSCAN2 ZWILCH

Gene list: CPC016 HEPG2 6H-api-2-10.0
